Gene set: CIT knockdown 96h HT29
Species: Homo sapiens
Database: Enrichr library L1000 Kinase and GPCR Perturbations
Set type: genes differentially expressed after knockdown, knockout, mutation or overexpression of the named gene
Resource: https://clue.io/

Up-regulated or higher (300):
SLC27A6, NRIP2, ZDHHC14, MXD1, UBXN2B, PTPN2, LEPROTL1, CASP4, CST4, SMCHD1, PSMA3, TUBA3D, TTC12, HMGN2, RPL23A, CSHL1, FRMPD1, PPP2R5A, TPP2, HYDIN, MAP2K5, SEC61G, KCNQ1DN, DKFZP434A062, APPL1,
TRPA1, TUBGCP2, CHN2, HCG9, ARL15, CYLC1, PPP1R2, WWOX, STEEP1, PIP, MORN1, HNRNPC, EMILIN2, HNRNPF, FES, HES2, CFAP43, CEND1, POLR3C, PCBP2, IL6, NUDT21, RAP1GDS1, ASTN2, CNNM4,
TNP2, INKA2, DNAH9, SDHB, QTMAN, SEC14L5, UBE2K, PID1, KRT9, ATP6AP1, CDKN2D, ITGA2B, ZNF235, NADSYN1, PRKAR2A, LRP1B, FAM182B, NTN3, XPNPEP2, PLCB2, TMEM158, PML, MOB3B, TSEN2, DSP,
PPARG, ZNF204P, NTRK3, REPS1, CLCN7, B4GALT1, SMC5, PHKG2, ZNF76, LZTS3, PIK3R5, SUB1, CSH2, OR2H2, CEMP1, MED27, MAD1L1, PMFBP1, TERT, SIGLEC7, NDRG3, TRMT13, DOCK5, TPK1, ABI1,
RAB9BP1, PCDH11Y, ZNF562, NEUROG1, CYP1A2, ZNF665, IKBKE, GPM6B, TNFRSF8, H2BC3, RB1, KHDC4, CARD14, VILL, MANEA, DHX38, WDTC1, POLE3, YTHDF1, DYNC2LI1, DNAJC15, PDCD11, THAP3, EIF5A, MAP1A,
ZSCAN18, NF2, MED23, ANP32A, OCLM, TAL1, KCNJ9, FLG, FCHO1, H4C13, EVX1, WASHC5, APH1A, TCTN1, PNP, SOX18, HCFC1, GK, SYNE3, MAGEA10, MOK, ARR3, PKLR, ACOX3, DSCAM,
EMC2, TRIM46, ANP32B, ORC3, ADAMTS13, CHMP6, NECAB2, C9orf40, LAIR1, STYXL1, MTHFD2, LYN, ZNF195, TMEM143, PRKAR1B, COPS5, HOMER2, FGD2, ENTPD1, TRAPPC9, RARA, FN3K, COQ8B, ETV6, ATF6,
SERPINB8, LAGE3, PDCD1, CLEC7A, SECTM1, ZBTB39, STK10, CYP17A1, SPINT3, DOT1L, CSN3, ARHGEF40, TOMM70, ATG3, IL10RB, ZSCAN26, CCDC144A, ATF5, LIMK1, AFF2, GEMIN7, EXOC2, CRX, BCORL1, TMEM40,
FAM76A, NECTIN1, GLS, EVA1B, NACA4P, FPR3, ELOC, KIAA0485, DOP1A, LRRC40, CD300A, EEF1A1, TCF25, KCNV1, OBSL1, LY9, TSC22D4, RASGRP3, CD33, RAB21, SGF29, MARCHF5, ROM1, ITGA9, VHL,
SLC35A3, ZNF484, SBSPON, HGF, CD1C, PCGF3, PRDX2, LINC00328, NR6A1, NCOR2, CES3, SCN4A, C14ORF56, LY6G6E, MINDY3, HES1, GALT, GALR1, ITM2C, TRMT9B, UROS, TNFRSF25, TNXB, BUD23, MOSPD2,
RNF2, TMEM62, GJA3, PIGF, TEX264, MLF1, NR1H3, NRDC, BAX, MSN, APP, DENND4C, FUT5, HNRNPU, TSR1, PRCP, ANGEL1, CXCR2, CRYBB2, CUEDC2, ERP44, HRH2, GPRC5B, ALPK1, ZNF197,
FXN, FLAD1, WNT5A, FKBP14, IMPDH1, CA6, CABP2, VPS53, SQOR, EPB41L5, FBXL5, RUNX2, ZNF587, XK, EEA1, CCL24, SLC7A10, HSPA6, NAA35, OLFM1, PRKACG, ADCK2, ZNF335, ANKS1A, ZNF32

Down-regulated or lower (300):
PGM1, PRSS53, PIP5K1C, SNTG2, PAX9, MPZL2, VPS28, RPL12, TACC2, MOS, MGAT4A, ZSCAN32, ATP5PF, NUDT7, ECD, ATF4, SLC25A44, FEM1C, TGFB2, ERAL1, LBX1, ATP2A2, C12orf43, CCDC186, RNF185,
NDST1, ICMT, NEB, CACTIN, RPS24, IMMT, KAT8, RRH, CLSTN1, POU2F1, CD38, MGAT1, GOLGA2P5, WWC3, PDPR, ETV2, TREX1, DSTNP2, MICAL3, PLEKHM2, AMDHD2, CACNB2, ANKRD36, DESI1, SNTB1,
TRPM8, H3-3B, CAMK4, CNTFR, OR5I1, TRIP11, FEV, OCEL1, DMAC2, PPP1R37, IL26, MIA3, SPRR1B, SIT1, TBC1D2B, CCR6, ASCC1, R3HDM4, ZNF473, ALX1, OR7E14P, TPT1, CTSE, KCNE1, FBXO3,
SHC1, RAB6A, GLRX5, DGAT1, GOLGA1, RPS13, KDM5B, CDK12, IL33R, FSTL1, DNAL4, TMEM14A, IPCEF1, MRPS18C, RSRC2, OR52A1, RHOD, SMC1A, BSG, TMOD3, RGS11, SPRR2B, SPDEF, SGK2, TP53I3,
CYP2C19, ZNF711, COMMD9, FLJ13224, TRIM17, CCDC134, BMP1, TCF3, CBX5, DSN1, EIF1, STATH, SLC9D1, MRPL57, POLDIP3, SMARCD1, C2orf68, STN1, COX6A2, NUMA1, WDR7, NCAM2, ZCCHC8, PTGER3, PYGO1,
DCTN3, SPDL1, NISCH, NAA60, KCNC1, NAA40, RPL19, REEP5, ERC2-IT1, IL21R, CYREN, INPP5J, MIEF1, EMSY, SCAND2P, TUBA4A, FOXN1, OSGEPL1, RPL32, TBCE, SH3GLB2, NCKAP1, TREH, PLXNB3, NADK,
LRP10, ZCCHC4, MTOR, ERC2, CTRL, HCG4, S100A3, PIGH, OTUD7B, RBMS3, DRP2, RPL21, HLA-G, CBLL1, TPR, ZNF507, STAU1, DPYSL4, SLC25A40, TMEM140, PLEC, IGFBP1, MELTF, PSMC3IP, ZFYVE26,
SAMD4A, DAG1, GLP2R, P2RY2, C1QB, TAF6L, NKX2-8, FGF6, MTNR1B, ZNF614, MISP, CAPN5, ENO2, NR2C2, CAST, UBE2D2, KHDC1L, PVR, SPEN, ATP6V0E1, RLN1, PSG11, MED14, MOGAT2, APOL2,
AMBN, HSP90B1, NOL12, TIMP3, GABPB1-IT1, UNC119, PLXNA3, SEC61A1, PEPD, XYLB, SLC9A1, SNX5, KRT84, CASP9, SPSB3, ESRRB, MAST1, GRIA1, PIMREG, CPLX2, HAGH, FGF4, PPP6R2, ORMDL2, HPGD,
PRSS3, VPS4A, SPRED2, NFKB2, NR2F6, STMN1, MRPS16, PLCH1, MTR, MYL2, MEN1, DPY19L2P2, URM1, MFAP4, SNX29, NEDD4L, CPSF1, CA5BP1, OPN1SW, ELF2, KLK2, MYL1, CDC14A, NEU2, KRT37,
CP, CRHR2, RNF113A, RNF126P1, CASR, DCLRE1B, LAIR2, FAM168B, KYAT1, ART4, UBIAD1, RAB3D, KMT2A, SAGE1, AURKC, ZC3H15, GABBR1, SLC7A1, TCF15, PLPPR2, SNRNP35, LRRN2, ZNF771, NENF, MYOZ1,
GPX3, RPP38, SARDH, NDRG4, LONRF3, MED31, ZDHHC6, RTN4, EEF1G, UCP3, SUOX, ACACA, NUDT18, ZNF211, KMT2D, SAC3D1, RHOT2, PHLDA2, ZNF41, RIC8B, TFIP11, PRTN3, POLD4, ATP5F1A, SLC67A1-AS
